Gene list: BRD-A38030642_-666_MCF7_24.0_h_10.0_um
Species: Homo sapiens
Database: Harmonizome dataset LINCS L1000 CMAP Signatures of Differentially Expressed Genes for Small Molecules
Set type: small molecule perturbation
Association: gene-small molecule associations by differential expression of gene following small molecule perturbation
Measurement: gene expression by L1000 assay

Increased expression (89):
- 1060P11.3
- ABCA1 (ATP binding cassette subfamily A member 1)
- ANXA1 (annexin A1)
- ARHGEF2 (Rho/Rac guanine nucleotide exchange factor 2)
- ARMCX2 (armadillo repeat containing X-linked 2)
- ASNS (asparagine synthetase (glutamine-hydrolyzing))
- ASPN (asporin)
- ATF3 (activating transcription factor 3)
- ATF4 (activating transcription factor 4)
- BTG1 (BTG anti-proliferation factor 1)
- CANX (calnexin)
- CD163 (CD163 molecule)
- CD55 (CD55 molecule (Cromer blood group))
- CD93 (CD93 molecule)
- CDH5 (cadherin 5)
- CDKN1A (cyclin dependent kinase inhibitor 1A)
- CHGB (chromogranin B)
- CREB3L2 (cAMP responsive element binding protein 3 like 2)
- CTSL (cathepsin L)
- DARS1 (aspartyl-tRNA synthetase 1)
- DDIT3 (DNA damage inducible transcript 3)
- DDIT4 (DNA damage inducible transcript 4)
- DNAJB9 (DnaJ heat shock protein family (Hsp40) member B9)
- DNAJC10 (DnaJ heat shock protein family (Hsp40) member C10)
- DUSP4 (dual specificity phosphatase 4)
- DUSP5 (dual specificity phosphatase 5)
- EFNA1 (ephrin A1)
- EIF4EBP1 (eukaryotic translation initiation factor 4E binding protein 1)
- EPAS1 (endothelial PAS domain protein 1)
- EPHX1 (epoxide hydrolase 1)
- ERP44 (endoplasmic reticulum protein 44)
- FABP4 (fatty acid binding protein 4)
- FBN2 (fibrillin 2)
- FNDC3B (fibronectin type III domain containing 3B)
- FST (follistatin)
- G0S2 (G0/G1 switch 2)
- GADD45A (growth arrest and DNA damage inducible alpha)
- GFPT1 (glutamine--fructose-6-phosphate transaminase 1)
- GLRX (glutaredoxin)
- H2AC6 (H2A clustered histone 6)
- H2BC21 (H2B clustered histone 21)
- HERPUD1 (homocysteine inducible ER protein with ubiquitin like domain 1)
- HES1 (hes family bHLH transcription factor 1)
- HMOX1 (heme oxygenase 1)
- HSPA13 (heat shock protein family A (Hsp70) member 13)
- HYOU1 (hypoxia up-regulated 1)
- IFRD1 (interferon related developmental regulator 1)
- KLF6 (KLF transcription factor 6)
- KRT23 (keratin 23)
- LAMP3 (lysosome associated membrane protein 3)
- LY96 (lymphocyte antigen 96)
- LYZ (lysozyme)
- MAN2A1 (mannosidase alpha class 2A member 1)
- MFAP5 (microfibril associated protein 5)
- MGP (matrix Gla protein)
- MMP7 (matrix metallopeptidase 7)
- NFIL3 (nuclear factor, interleukin 3 regulated)
- NFKBIA (NFKB inhibitor alpha)
- NIBAN1 (niban apoptosis regulator 1)
- NUCB2 (nucleobindin 2)
- NUPR1 (nuclear protein 1, transcriptional regulator)
- PEG3 (paternally expressed 3)
- PHGDH (phosphoglycerate dehydrogenase)
- PLPP1 (phospholipid phosphatase 1)
- RAP1GAP (RAP1 GTPase activating protein)
- RCN1 (reticulocalbin 1)
- RGCC (regulator of cell cycle)
- RGS5 (regulator of G protein signaling 5)
- S100A8 (S100 calcium binding protein A8)
- S100P (S100 calcium binding protein P)
- SARS1 (seryl-tRNA synthetase 1)
- SAT1 (spermidine/spermine N1-acetyltransferase 1)
- SEL1L (SEL1L adaptor subunit of SYVN1 ubiquitin ligase)
- SIK1 (salt inducible kinase 1)
- SLC7A11 (solute carrier family 7 member 11)
- SLC7A7 (solute carrier family 7 member 7)
- SRGN (serglycin)
- THBD (thrombomodulin)
- TIMP1 (TIMP metallopeptidase inhibitor 1)
- TNS1 (tensin 1)
- TSC22D3 (TSC22 domain family member 3)
- TSKU (tsukushi, small leucine rich proteoglycan)
- VAT1 (vesicle amine transport 1)
- VEGFA (vascular endothelial growth factor A)
- VSIG4 (V-set and immunoglobulin domain containing 4)
- WARS1 (tryptophanyl-tRNA synthetase 1)
- WDR45 (WD repeat domain 45)
- WIPI1 (WD repeat domain, phosphoinositide interacting 1)
- YPEL5 (yippee like 5)

Decreased expression (127):
RRM2 AKT1 ASF1B DNAJC9 PPIF DSCC1 MKI67 MAD2L1 RACGAP1 SLBP CDK2 ACOT7 SKP2 KIF14 SNRPB BRCA1 RFC5 BIRC5 CDKN3 GINS2 DTL OIP5 NUP210 MYBL2 POLD1
FOXM1 DHRS2 EPB41L2 KIF18B CDC25A SPC25 CHAF1A SRSF2 PCLAF CDCA3 NCAPG2 PCNA RAD51 SHCBP1 ESPL1 SPDL1 ARL6IP1 FANCI EVL ATAD2 MCM4 MCM3 CCNA2 RFC2 MCM6
TUBB DHFR CENPF AMDHD2 SPAG5 CEP55 MCM5 LIG1 KIF11 CHEK2 IMPA2 POLE2 LMNB1 NEK2 RRM1 TK1 UNG POLA2 EXO1 NME4 SNRNP25 CCND1 SMC4 CENPU NCAPH
CDC45 TUBB4B PTTG1 MYCBP CENPM PRC1 SNRPA1 GINS1 MCM7 H2AX NUDT1 DLGAP5 TOP2A ZWINT SUV39H1 KIF2C TPX2 TIMELESS CDC6 NCAPD3 CENPA STMN1 NUTF2 CA12 GTSE1
RFC3 CBX1 CDK1 POLR3K STRA13 MCM10 ORC6 VRK1 TMPO PLK1 UBE2C TMEM106C MCM2 BUB1 KIF20A SMC2 TRIP13 TYMS SELENOW CENPN KIF15 TACC3 MELK UBE2S CCNF
FEN1 PBK
